CPC013 HA1E 6H-BRD-K87909389-10.0
Homo sapiens, Enrichr library LINCS L1000 Chem Pert

Set type: genes differentially expressed after treatment with a drug or compound
Resource: https://clue.io/

Up-regulated or higher (135):
- ADAMTS8 (ADAM metallopeptidase with thrombospondin type 1 motif 8)
- ADCY9 (adenylate cyclase 9)
- AGER (advanced glycosylation end-product specific receptor)
- ANO10 (anoctamin 10)
- APOA1 (apolipoprotein A1)
- APOBEC3A (apolipoprotein B mRNA editing enzyme catalytic subunit 3A)
- ARHGAP19 (Rho GTPase activating protein 19)
- ARHGAP22 (Rho GTPase activating protein 22)
- ASAP2 (ArfGAP with SH3 domain, ankyrin repeat and PH domain 2)
- ATOSB (atos homolog B)
- ATP2B1 (ATPase plasma membrane Ca2+ transporting 1)
- ATP6V0A1 (ATPase H+ transporting V0 subunit a1)
- ATXN2L (ataxin 2 like)
- BAG3 (BAG cochaperone 3)
- BCKDHB (branched chain keto acid dehydrogenase E1 subunit beta)
- CALU (calumenin)
- CASQ2 (calsequestrin 2)
- CBLL1 (Cbl proto-oncogene like 1)
- CCDC7 (coiled-coil domain containing 7)
- CCND2 (cyclin D2)
- CDKL3 (cyclin dependent kinase like 3)
- CLCNKB (chloride voltage-gated channel Kb)
- COCH (cochlin)
- COX7C (cytochrome c oxidase subunit 7C)
- CYP1A2 (cytochrome P450 family 1 subfamily A member 2)
- DNAAF11 (dynein axonemal assembly factor 11)
- DPF2 (double PHD fingers 2)
- DYNC1LI2 (dynein cytoplasmic 1 light intermediate chain 2)
- EHD2 (EH domain containing 2)
- EID1 (EP300 interacting inhibitor of differentiation 1)
- EPS15 (epidermal growth factor receptor pathway substrate 15)
- FERMT2 (FERM domain containing kindlin 2)
- GJB3 (gap junction protein beta 3)
- HNRNPA3 (heterogeneous nuclear ribonucleoprotein A3)
- HSPG2 (heparan sulfate proteoglycan 2)
- HTR3A (5-hydroxytryptamine receptor 3A)
- HUNK (hormonally up-regulated Neu-associated kinase)
- HUS1 (HUS1 checkpoint clamp component)
- IBTK (inhibitor of Bruton tyrosine kinase)
- ICAM2 (intercellular adhesion molecule 2)
- IER3IP1 (immediate early response 3 interacting protein 1)
- IFNW1 (interferon omega 1)
- IFT81 (intraflagellar transport 81)
- IGLL1 (immunoglobulin lambda like polypeptide 1)
- IL17RC (interleukin 17 receptor C)
- IL22RA1 (interleukin 22 receptor subunit alpha 1)
- IQSEC3 (IQ motif and Sec7 domain ArfGEF 3)
- ITGA2B (integrin subunit alpha 2b)
- KAT8 (lysine acetyltransferase 8)
- KCNJ3 (potassium inwardly rectifying channel subfamily J member 3)
- KCNQ2 (potassium voltage-gated channel subfamily Q member 2)
- KLK13 (kallikrein related peptidase 13)
- KRIT1 (KRIT1 ankyrin repeat containing)
- KRT31 (keratin 31)
- LAMP2 (lysosome associated membrane protein 2)
- LETM1 (leucine zipper and EF-hand containing transmembrane protein 1)
- LILRB3 (leukocyte immunoglobulin like receptor B3)
- LOC145678
- LPCAT4 (lysophosphatidylcholine acyltransferase 4)
- MACO1 (macoilin 1)
- MAP2K2 (mitogen-activated protein kinase kinase 2)
- MAPRE3 (microtubule associated protein RP/EB family member 3)
- MEIS3P1 (Meis homeobox 3 pseudogene 1)
- MGRN1 (mahogunin ring finger 1)
- MSX1 (msh homeobox 1)
- MT1G (metallothionein 1G)
- MTMR7 (myotubularin related protein 7)
- NABP2 (nucleic acid binding protein 2)
- NACA (nascent polypeptide associated complex subunit alpha)
- NBR1 (NBR1 autophagy cargo receptor)
- NCR3 (natural cytotoxicity triggering receptor 3)
- NEUROD6 (neuronal differentiation 6)
- NFIB (nuclear factor I B)
- NOS2 (nitric oxide synthase 2)
- NOTCH2 (notch receptor 2)
- NOX4 (NADPH oxidase 4)
- NOX5 (NADPH oxidase 5)
- NPAS2 (neuronal PAS domain protein 2)
- NPHS1 (NPHS1 adhesion molecule, nephrin)
- NPM1 (nucleophosmin 1)
- NR0B2 (nuclear receptor subfamily 0 group B member 2)
- NR4A3 (nuclear receptor subfamily 4 group A member 3)
- NRP1 (neuropilin 1)
- NSUN6 (NOP2/Sun RNA methyltransferase 6)
- OAZ2 (ornithine decarboxylase antizyme 2)
- OR1D2 (olfactory receptor family 1 subfamily D member 2)
- PBX1 (PBX homeobox 1)
- PHACTR1 (phosphatase and actin regulator 1)
- PIGF (phosphatidylinositol glycan anchor biosynthesis class F)
- PLCE1 (phospholipase C epsilon 1)
- PMEPA1 (prostate transmembrane protein, androgen induced 1)
- POU3F2 (POU class 3 homeobox 2)
- PPFIBP2 (PPFIB scaffold protein 2)
- PPIA (peptidylprolyl isomerase A)
- PPID (peptidylprolyl isomerase D)
- PRAMEF11 (PRAME family member 11)
- PRDM5 (PR/SET domain 5)
- PRKCI (protein kinase C iota)
- PRNP (prion protein (Kanno blood group))
- PRPSAP2 (phosphoribosyl pyrophosphate synthetase associated protein 2)
- PTPRC (protein tyrosine phosphatase receptor type C)
- QKI (QKI, KH domain containing RNA binding)
- RADX (RPA1 related single stranded DNA binding protein, X-linked)
- RASA1 (RAS p21 protein activator 1)
- RENBP (renin binding protein)
- RREB1 (ras responsive element binding protein 1)
- SHTN1 (shootin 1)
- SNRPD3 (small nuclear ribonucleoprotein D3 polypeptide)
- SYNRG (synergin gamma)
- TAF1D (TATA-box binding protein associated factor, RNA polymerase I subunit D)
- TAF6 (TATA-box binding protein associated factor 6)
- TCF12 (transcription factor 12)
- TCF3 (transcription factor 3)
- TCP11L1 (t-complex 11 like 1)
- TDRD3 (tudor domain containing 3)
- TF (transferrin)
- TFCP2 (transcription factor CP2)
- TGFB2 (transforming growth factor beta 2)
- TGFBR2 (transforming growth factor beta receptor 2)
- TM4SF1 (transmembrane 4 L six family member 1)
- TMEM106C (transmembrane protein 106C)
- TMEM161A (transmembrane protein 161A)
- TMEM62 (transmembrane protein 62)
- TNFAIP8 (TNF alpha induced protein 8)
- TP53AIP1 (tumor protein p53 regulated apoptosis inducing protein 1)
- UBAP2L (ubiquitin associated protein 2 like)
- WASHC3 (WASH complex subunit 3)
- WDR59 (WD repeat domain 59)
- WFDC8 (WAP four-disulfide core domain 8)
- WNT7A (Wnt family member 7A)
- WSB1 (WD repeat and SOCS box containing 1)
- XK (X-linked Kx blood group antigen, Kell and VPS13A binding protein)
- YRDC (yrdC N6-threonylcarbamoyltransferase domain containing)
- ZBTB24 (zinc finger and BTB domain containing 24)
- ZFAND5 (zinc finger AN1-type containing 5)

Down-regulated or lower (173):
DDX3X, ARRB2, CDC25B, TFDP1, COPS7A, BABAM2, GNA12, GBX2, CREBBP, BSPRY, CAPZB, CCN2, AKR1C1, DHRS2, COL9A2, ANKRD55, KAT6A, FOXG1, CELF2, EIF2D, FLOT1, ANGPTL2, HEG1, GOT1, EIF5B,
ARIH2, LYRM1, FXYD5, ZNF586, CNTLN, GOLPH3L, GNG11, AQP1, FTCD, HAS1, CDC42BPA, CARMIL1, BLK, GRIN2C, SQOR, CIB2, ELF5, HTR3B, HSPH1, ABCF1, CEACAM5, PTK2B, FOXC2, STAT3, CST1,
ARL3, SFN, CLP1, RHOV, ADH7, CBFB, PLSCR3, AMDHD2, AMELX, NUS1P3, EXOC3, C8A, HCG4, DGKZ, ADAM10, RAC2, EED, ANO2, DEGS1, C11orf71, ABCA2, TSR3, ADCY2, YJU2, CROCC,
A1CF, DEPDC5, CYP2E1, GFER, DNAH3, ATXN7L1, ARID5B, ANXA11, CYP2A7, CRYZ, DNAJC4, EML3, EGFR, HPRT1, HTATSF1, PSMD2, EIF4A1, JMJD6, GRK5, AIMP2, PVRIG, USP14, TCERG1, C6orf62, HOXD1,
TBC1D9B, RXYLT1, SMNDC1, TMCO1, PSMC6, CHI3L1, NNT, ADCY10, STAT5B, CENPM, SORBS3, ALX3, ARL4D, FBXL12, RECK, TIMP2, DYNC2LI1, METRN, BNIP3L, TWF2, HAMP, GAPDH, GATA3, CAMKK2, CD59,
AP3S2, IGHM, DTNB, CLEC4M, JADE2, CAMK1G, PTGS1, ATPAF2, DAXX, CYP4A11, PSMD9, EEF1D, FDFT1, IGSF9B, SH3BP5, HROB, CCND3, MELK, ESRRA, PSPH, CEP83, CD86, CREBL2, BTC, SLC25A14,
MAPKAPK2, CALM1, HIP1R, TP53BP1, P4HTM, GNPDA1, ESS2, BTG3, CHIC2, CYLD, ARHGAP25, COL8A1, ADAMTS2, FKBP4, MNAT1, CTNND1, DNAJA3, KLHL21, CASP3, CSTF1, AICDA, CD84, KHDC4
